CRCGN014_HEPG2_3H:P12
Homo sapiens, Harmonizome dataset Carcinogenome Chemical Perturbation Carcinogenicity Signatures

methoxychlor 20.25 um perturbation at 3 h in HEPG2 (Carcinogenome)

Set type: small molecule perturbation
Association: gene-small molecule perturbation associations by differential expression of gene following small molecule perturbation
Measurement: gene expression by L1000 assay

Increased expression (33):
INPP4B, DDIT4, NUDT9, RRS1, BACE2, ABCC5, GPER1, E2F2, SFTPB, AMDHD2, GSTZ1, STK10, CCL2, HYOU1, MAMLD1, ABHD6, MYLK, MNMIP1, IDE, PAF1, NOTCH1, DIPK1A, EAPP, RB1, TREM1,
RSPH10B2, MTHFD2, UBR7, WDTC1, GPATCH8, RXYLT1, KIF20A, PCMTD2

Decreased expression (19):
- CDC20 (cell division cycle 20)
- CCNB2 (cyclin B2)
- ADI1 (acireductone dioxygenase 1)
- GOLT1B (golgi transport 1B)
- DNM1L (dynamin 1L)
- FGFR4 (fibroblast growth factor receptor 4)
- ZMIZ1 (zinc finger MIZ-type containing 1)
- RHEB (Ras homolog, mTORC1 binding)
- BPHL (biphenyl hydrolase like)
- DHRS7 (dehydrogenase/reductase 7)
- IARS2 (isoleucyl-tRNA synthetase 2, mitochondrial)
- DNAJC15 (DnaJ heat shock protein family (Hsp40) member C15)
- TCTN1 (tectonic family member 1)
- SLC7A5 (solute carrier family 7 member 5)
- PSRC1 (proline and serine rich coiled-coil 1)
- CCNB1 (cyclin B1)
- PYROXD1 (pyridine nucleotide-disulphide oxidoreductase domain 1)
- GRWD1 (glutamate rich WD repeat containing 1)
- THAP11 (THAP domain containing 11)
